LJP006 LNCAP 24H-XMD11-85H-10
Homo sapiens, Enrichr library LINCS L1000 Chem Pert

Set type: genes differentially expressed after treatment with a drug or compound
Resource: https://clue.io/

Up-regulated or higher (79):
LPIN1 LSS MSMO1 LDLR SCD HMGCS1 TIMP1 SFTPB EFNB2 FDPS C7 TPSAB1 BASP1 SH3BGRL KCNMA1 HOOK2 H2BC8 CTSB QPRT SPTSSA PRKCH SC5D TM7SF2 NPC2 H4C8
DHCR7 LDOC1 IDI1 VEGFA SMPDL3A C1QB ADM GLUL JAG1 FGG SFTPA2 SQLE HMGCR DMXL2 GSTA1 ADIPOR2 CD9 INSIG1 CD163 NEU1 ELOVL6 DHCR24 FADS1 MAN1A1 MSMB
H1-2 LPAR6 H2BC21 WASHC4 OPN3 CYP1B1 HS2ST1 EIF1AY SAT1 ACAT2 IRS2 LGALS8 CYP51A1 CEMIP2 SFTPC ALDOC GRB10 TPSB2 STXBP1 TBX2 CYB5A ACACA RDH11 MAGED1 ERG28
H2BC5 PXMP2 CD46 FDFT1

Down-regulated or lower (109):
- ASF1B (anti-silencing function 1B histone chaperone)
- ASRGL1 (asparaginase and isoaspartyl peptidase 1)
- ASS1 (argininosuccinate synthase 1)
- ATAD2 (ATPase family AAA domain containing 2)
- AURKB (aurora kinase B)
- BIRC5 (baculoviral IAP repeat containing 5)
- BRCA1 (BRCA1 DNA repair associated)
- CA12 (carbonic anhydrase 12)
- CCNA2 (cyclin A2)
- CCNE2 (cyclin E2)
- CDC25A (cell division cycle 25A)
- CDC6 (cell division cycle 6)
- CDCA4 (cell division cycle associated 4)
- CDK1 (cyclin dependent kinase 1)
- CDK2 (cyclin dependent kinase 2)
- CDKN2C (cyclin dependent kinase inhibitor 2C)
- CDT1 (chromatin licensing and DNA replication factor 1)
- CEACAM1 (CEA cell adhesion molecule 1)
- CENPU (centromere protein U)
- CHEK1 (checkpoint kinase 1)
- CHEK2 (checkpoint kinase 2)
- CXCL14 (C-X-C motif chemokine ligand 14)
- DACH1 (dachshund family transcription factor 1)
- DTL (denticleless E3 ubiquitin protein ligase adapter)
- ESR1 (estrogen receptor 1)
- EZH2 (enhancer of zeste 2 polycomb repressive complex 2 subunit)
- FABP5 (fatty acid binding protein 5)
- FANCG (FA complementation group G)
- FANCI (FA complementation group I)
- FBLN1 (fibulin 1)
- FEN1 (flap structure-specific endonuclease 1)
- FOXM1 (forkhead box M1)
- GDF15 (growth differentiation factor 15)
- GINS1 (GINS complex subunit 1)
- GINS2 (GINS complex subunit 2)
- HELLS (helicase, lymphoid specific)
- HOMER2 (homer scaffold protein 2)
- HOXA10 (homeobox A10)
- ICAM3 (intercellular adhesion molecule 3)
- IFIT1 (interferon induced protein with tetratricopeptide repeats 1)
- IGF1R (insulin like growth factor 1 receptor)
- INPP4B (inositol polyphosphate-4-phosphatase type II B)
- ITPR3 (inositol 1,4,5-trisphosphate receptor type 3)
- LMNB1 (lamin B1)
- LOC100505650
- LOX (lysyl oxidase)
- MAD2L1 (mitotic arrest deficient 2 like 1)
- MCM10 (minichromosome maintenance 10 replication initiation factor)
- MCM3 (minichromosome maintenance complex component 3)
- MCM4 (minichromosome maintenance complex component 4)
- MCM5 (minichromosome maintenance complex component 5)
- MCM6 (minichromosome maintenance complex component 6)
- MCM7 (minichromosome maintenance complex component 7)
- MELK (maternal embryonic leucine zipper kinase)
- MKI67 (marker of proliferation Ki-67)
- MYBL1 (MYB proto-oncogene like 1)
- MYBL2 (MYB proto-oncogene like 2)
- NCAPG2 (non-SMC condensin II complex subunit G2)
- NEMP1 (nuclear envelope integral membrane protein 1)
- NT5DC2 (5'-nucleotidase domain containing 2)
- NTRK2 (neurotrophic receptor tyrosine kinase 2)
- NUSAP1 (nucleolar and spindle associated protein 1)
- P2RY14 (purinergic receptor P2Y14)
- PBK (PDZ binding kinase)
- PCLAF (PCNA clamp associated factor)
- PCNA (proliferating cell nuclear antigen)
- PLAT (plasminogen activator, tissue type)
- PLK1 (polo like kinase 1)
- PLP1 (proteolipid protein 1)
- POLE2 (DNA polymerase epsilon 2, accessory subunit)
- PPIB (peptidylprolyl isomerase B)
- PRIM1 (DNA primase subunit 1)
- PSAT1 (phosphoserine aminotransferase 1)
- PTGS2 (prostaglandin-endoperoxide synthase 2)
- RAD51 (RAD51 recombinase)
- RAD51AP1 (RAD51 associated protein 1)
- RBBP8 (RB binding protein 8, endonuclease)
- RFC2 (replication factor C subunit 2)
- RFC3 (replication factor C subunit 3)
- RFC4 (replication factor C subunit 4)
- RFC5 (replication factor C subunit 5)
- RHOBTB3 (Rho related BTB domain containing 3)
- RNASEH2A (ribonuclease H2 subunit A)
- RPA2 (replication protein A2)
- RPP25 (ribonuclease P/MRP subunit p25)
- RRM1 (ribonucleotide reductase catalytic subunit M1)
- RRM2 (ribonucleotide reductase regulatory subunit M2)
- S100P (S100 calcium binding protein P)
- SCGB2A1 (secretoglobin family 2A member 1)
- SCGB2A2 (secretoglobin family 2A member 2)
- SHCBP1 (SHC binding and spindle associated 1)
- SLC26A2 (solute carrier family 26 member 2)
- SLC29A1 (solute carrier family 29 member 1 (Augustine blood group))
- SMC1A (structural maintenance of chromosomes 1A)
- SPDEF (SAM pointed domain containing ETS transcription factor)
- TIPIN (TIMELESS interacting protein)
- TMPO (thymopoietin)
- TOP2A (DNA topoisomerase II alpha)
- TPD52 (tumor protein D52)
- TPX2 (TPX2 microtubule nucleation factor)
- TYMS (thymidylate synthetase)
- TYRP1 (tyrosinase related protein 1)
- UBE2C (ubiquitin conjugating enzyme E2 C)
- UBR7 (ubiquitin protein ligase E3 component n-recognin 7)
- UCP2 (uncoupling protein 2)
- VRK1 (VRK serine/threonine kinase 1)
- WARS1 (tryptophanyl-tRNA synthetase 1)
- ZWILCH (zwilch kinetochore protein)
- ZWINT (ZW10 interacting kinetochore protein)
